Set: LJP006 LNCAP 3H-mitoxantrone-0.37
Species: Homo sapiens
Database: Enrichr library LINCS L1000 Chem Pert
Set type: genes differentially expressed after treatment with a drug or compound
Resource: https://clue.io/

Up-regulated or higher (21):
- AMIGO2 (adhesion molecule with Ig like domain 2)
- ATF3 (activating transcription factor 3)
- CD9 (CD9 molecule)
- CDKN1A (cyclin dependent kinase inhibitor 1A)
- CITED2 (Cbp/p300 interacting transactivator with ED-rich tail 2)
- CLIC2 (CLIC family member 2)
- EFEMP1 (EGF-like fibulin extracellular matrix protein 1)
- FABP4 (fatty acid binding protein 4)
- FAS (Fas cell surface death receptor)
- IER5 (immediate early response 5)
- KLF10 (KLF transcription factor 10)
- MIR22HG (MIR22 host gene)
- MMP9 (matrix metallopeptidase 9)
- PMAIP1 (phorbol-12-myristate-13-acetate-induced protein 1)
- POSTN (periostin)
- RAC2 (Rac family small GTPase 2)
- RPL37A (ribosomal protein L37a)
- SLC2A3 (solute carrier family 2 member 3)
- SLC30A1 (solute carrier family 30 member 1)
- SRGN (serglycin)
- TXNL4B (thioredoxin like 4B)

Down-regulated or lower (31):
POLR2I PSRC1 GATA3 AHNAK2 GRIA2 EPB41L3 EGFL6 SERPINB2 LPAR6 PUF60 A2M CEMIP S100B TM4SF1 DDIT4 CDCA4 TSC22D3 ELOVL5 MYC ADD3 NREP RBPMS EFS CCL20 CCNF
NEFH GPM6B TACSTD2 PTGES GNAI1 LAPTM4B
